Organism: Homo sapiens
Source: Harmonizome dataset CM4AI KOLF21J CRISPRi Gene Perturbation Atlas
Set type: gene perturbation
Association: gene-gene perturbation associations by differential expression of gene A following perturbation of gene B
Measurement: gene expression by RNA-seq

Increased expression (239):
VTN, HORMAD1, KRT25, SPDYE4, SIRPB1, SIRPB2, OR10A4, OSR2, GJB5, GJB3, OLIG1, TNNT3, HGD, ADGRE3, SLC46A2, SPATA31A6, CYP2E1, NANOS3, TXNDC8, MGAM2, CELA3A, ZNF662, PCDHB7, SIGLEC5, RSPO3,
PECAM1, SPACA5, KCNU1, DDX53, ERAP2, RNASE9, FAM81B, CYP4B1, WFDC11, ACADS, APOA5, MRC1, PRDM13, SP7, C9orf152, ACTL7B, SMIM9, S100A1, BRICD5, MUC20, TBATA, SLC37A2, IL2RA, MS4A10, CARD18,
LOC124906892, LORICRIN, GBP4, RAG2, ROPN1L, AVPR1A, ST6GALNAC2, LAT, STMN4, SRGN, PDF, TRARG1, CALHM5, TEX53, TBC1D3I, NOTCH2NLB, C1orf232, CFAP97D2, CFAP107, H2BW1, ATP5MGL, FREY1, PCARE, OR1C1, GC,
LTF, CALCA, TUBA3E, C5orf52, KLHL33, PDILT, GPR6, COL19A1, NTRK2, SIX2, ALB, C10orf67, C1orf162, GDF5, BLNK, RGS21, GLIPR1L2, PRR4, ARMS2, C1QTNF9, C1QL2, TPTE, IL6, NR1H4, EMX2,
ZP1, C8orf89, KLK12, LRRC43, SCGB1A1, IL12A, OR1B1, CTXN2, OCM, LY96, CRYBA1, OR52N4, AGAP2, ACKR1, PHOSPHO1, SLC22A24, PMP2, AQP6, PRM1, KLHL6, WFDC6, HCRT, SPATA3, SLC6A12, PRSS1,
TREH, KCNK3, CDH10, TRIM50, LRCOL1, PCDHGA2, HAND2, TECRL, CMPK2, MYADML2, POU4F1, KLHDC1, MMP12, GPRC5D, AHSG, SHISA3, DKK1, CCDC70, SMPD1, SLC36A2, NEUROD2, CCDC170, ERP27, MOBP, PRAC2,
APOL6, RGS4, GCM1, TMEM86A, ZBED6, SLC28A1, ALLC, UBD, SLCO1C1, CDH22, BCL2L15, FRMPD2, PRKACB, POLA2, ALX3, FASN, KREMEN2, THY1, RSPO2, PPM1F, GNB1, ADAM21, COL6A2, MORC4, ST6GALNAC6,
TSPYL5, CDKN2D, ZDHHC5, AKAP10, PRRT1, CD248, LTBP2, PRSS50, CTF1, BTN1A1, SPX, TPPP, PNPLA1, KCNIP3, CADM3, IDH1, ETS1, MYLK4, NFYB, MACROH2A2, UBE2E3, DNAJC14, ITIH4, MELTF, ZNF99,
ANO6, RUSC1, MAML3, NUP62CL, NCOA1, STUB1, NANOS1, PTGER2, ZNF100, ZNF44, TYW3, MS4A12, NUP210, ACAT1, PSMB7, AK3, ZNF136, ETV6, GFER, PALS1, CMTM4, TMEM238, GLDC, DDX59, MOB3B,
FXN, KLKB1, PSMD10, SECISBP2L, FAM120C, ACAD8, CKAP2L, TBK1, PDE4A, ARHGAP35, CLMP, NEFL, NUSAP1, CLPP

Decreased expression (109):
VSTM2L, TRPM1, DMTN, PGA5, GABRD, P2RX7, REP15, CERKL, ST18, TIGD3, LTB4R, CCDC92, LHX1, GPR55, ANKRD34A, RAPSN, GRHL3, RGPD4, WEE2, DNAI2, MPL, FIMP1, HUS1B, COX6A2, LOXHD1,
SMPD3, SFTA2, CHIT1, KASH5, CHCT1, CER1, ERVV-2, MISP3, CAPN9, FAM209A, CALR3, GLB1L2, SCN4B, PIAS4, CKMT1B, FAM111B, NUBP2, NOMO2, FRMD1, E4F1, DPY19L3, PTCD3, CDC42EP4, MKX, C2CD2,
SLF2, GLT8D1, FAU, SGK2, MYH9, SLC13A3, CZIB, AGT, ARID2, HRH2, BIK, RPS13, CYP4Z1, CPHXL2, IFI27, UBC, PTBP3, ZNF286A, RAB11FIP2, MAGEA4, KCNA3, PRKCH, C1orf21, PGAP3, IFIT2,
ZNF616, STX8, RLF, SPATA2, OPA1, PLA2G4A, CWF19L2, NMNAT3, SH3GLB1, CDYL, KCNIP4, NBPF19, IFT57, FAAH2, MAPK6, MYO1E, API5, HIGD2A, LRRC4B, DYRK1A, TACC1, DDX21, RPS27A, ZNF827, PATL1,
SMPD4, HSPA13, TESMIN, AASS, IFT70A, MINDY4, MACC1, SIK1, AGPAT2

Gene set: BAIAP2L2
BAR/IMD domain containing adaptor protein 2 like 2 (NCBI Entrez Gene Database, 80115)
